Organism: Mus musculus
Source: Enrichr library RNA-Seq Disease Gene and Drug Signatures from GEO
Set type: genes differentially expressed between conditions of a GEO RNA-seq study
Resource: http://www.ncbi.nlm.nih.gov/geo/

Up-regulated or higher (495):
Fyn, Aldh18a1, Tspo, Cln5, Ear2, Tars1, Smg5, Gpnmb, Pltp, Gpx4, Ccr1, Ephx1, Itgb2, Atf5, Tlr4, Ccl8, Asns, Bnip3l, Fcrl2, Chil3, Slc7a11, Naaa, Flt1, Ctsz, Arl6ip5,
Prkx, S100a6, Fem1c, Txn1, Clec4a2, Txnip, Rps6kc1, Ctss, Stxbp3, Atf4, Cd63, Fn1, Daglb, Angptl2, Shtn1, Ralgds, Atp5po, Atp5f1a, Ywhaz, Pfkp, Atp5mc3, Creg1, Golt1b, Ccl9, Gramd4,
Retnla, Sdha, Mmp13, Anxa4, Atf3, Knop1, Cd300ld, Ncf1, Atp1a1, Znrf2, Aco2, H2-T23, Tgoln1, H4c17, Dusp4, Selplg, Kcnd3, Pgam1, Plek, Bsg, Ptger2, Mrc1, Pfkfb4, Lilrb4b, Csf2rb,
Cd53, Ccng1, Pdia6, Gask1b, Actr1b, Lrrc32, Mcf2l, Gbp2, P4hb, Slc15a3, H2-DMa, Arf6, Ksr2, Psma4, Colgalt1, App, Rnf128, Atp6v0a1, Ugp2, H2-Ab1, Hk2, Hsp90b1, Cd74, Galnt6, Rhob,
Picalm, Sat1, Ppp2ca, ADSS, Pon2, Cox7c, Lars1, Itgax, Mcub, Oit3, Wdr11, Abcd2, Aldoa, Tmed2, Atp5pb, Fgd6, Mfsd12, Ikbkg, Atp6v0e, Nfil3, Capn2, H2-Aa, Mars1, H2bc4, Cd81,
Rars1, Slc25a13, Ptprs, Malt1, Cox6c, Fam20c, Hfe, Pld3, Emp3, B4galt5, Ptgs1, Edil3, Ndufa13, Vat1, Map2, Gars1, Leprot, Timp2, Rnf19b, Tnip3, Mindy1, Gnb4, Pals2, H2az1, Calu,
Sdc1, Dock2, Lgals1, Ndufs1, Rps6ka3, Socs6, Sgpp1, mt-Nd1, Hint1, Clec10a, Jund, Hspa9, Slamf8, Tbxas1, Atp6v0d2, Ms4a6d, Plekhf1, Mthfd2, Arhgap25, Ptpre, Cdv3, Tm4sf19, Pgrmc1, Klf4, Matk,
Slc48a1, Sgk1, Myo1g, Irag2, Plk2, Eprs1, Cd9, Sash3, Tusc3, Ciao2a, Arg1, Psmd8, Rai14, Esd, Phgdh, Tep1, Lgals3, Slc1a5, Ubl3, Pim1, Slc9a6, Tfec, Gm29216, Pstpip1, Egr2,
Adam8, Emc7, Cd52, H2-DMb1, Tnfaip8, Dclk1, Niban2, Wdfy2, Smdt1, Cfp, Atp6ap2, Mmp19, Gda, Arl1, S100a10, RP24-560O24, Prdx2, Eif4a1, Adam15, Rhoc, Ctsl, Ghitm, Slc3a2, Lilrb4a, Alas1,
Clcn5, Rpn2, Mtpn, Sla, Slc25a5, Gpc1, Atp5f1c, Psap, Ccl7, Eif3c, Riok3, Fosl2, Tmem165, Actn1, Ahcyl2, Cd151, Arrdc4, Cd84, Cd44, Ckb, Plxnd1, Add3, Vwf, Cyba, Cox7b,
H2-Eb1, Chil4, Adgre5, Csf2ra, Shc1, Atp5f1b, Ifi30, F10, Tmem26, Gpx1, Vim, Flrt2, Wsb2, Calr, Prkcd, Klhl9, Slc7a2, Pdpn, Dbi, Klf9, Plaur, Anxa2, Sars1, mt-Co1, Capg,
Dnajc3, H1f2, Eef1a2, Yars1, Eps8, Arhgap10, Tspan32, Cox6b1, Tagln2, Brwd1, Plin3, Nup62, Pgk1, Ldha, Ctsk, Dok2, Dlst, Sdf2l1, Rab3il1, Ccl2, Tcirg1, Rassf8, Ptpra, Ddx3y, Lipn,
Gpt2, P2ry1, Cst3, Slc29a3, Vcl, Cytip, Ppp1r15b, Slc38a2, Cox8a, Mfge8, Crip1, Pck2, Etv3, Cars1, Nabp1, Clec7a, Ssr1, mt-Nd3, Ccdc88a, Zyx, Bcar3, Tuba8, Actg1, Il1rl2, Pparg,
Pdia4, Vmp1, Cblb, Lbh, Atp1b3, Gcnt1, Rnase2a, Bhlhe40, Lmna, Cox5a, Ier3, mt-Co2, Pi4ka, Oxct1, Gatm, Iars1, Pttg1ip, Dcstamp, Tgm2, Hspa4, Clec4a3, Ctnnb1, Wdr91, Ocstamp, Mgat1,
Dpp7, Vdac3, Sdf4, Igf1, Endod1, Cd200r4, Mgst1, Ccl24, Dennd11, Il11ra1, Fndc3a, Cttn, Clint1, Cebpa, Ank, Dlg3, Slc30a4, Fcgr2b, Stt3b, Atp6v1b2, Pla2g7, Fgfr1, Hmox1, Pros1, Aco1,
Il1rl1, Tgfbi, Plp2, Trf, Ccny, Xpot, Plxnc1, Clic4, Aars1, Tspan5, Sptbn1, Tiam1, Pgap2, Psmb6, Sec11c, Klf10, Il7r, Clec4b1, Vopp1, Cyp2ab1, Gnai3, Rras2, Ero1a, Tmt1a, Kcnn4,
Plekha3, Ptgir, Gm20056, Psat1, Abcg1, Ciita, Sestd1, Tspan3, Cyb5r3, Acss1, Hk3, Il6st, Olfm1, Batf3, Ahnak, Hgsnat, Rgl1, Eif5a, Itgb3, Junb, Ak2, Uqcrc1, Plod3, Rnh1, Pde4dip,
Psmb10, Atp6v1h, Myl6, Nme2, Man1a, Rnase4, Cd36, Cd164, Srgn, Galnt1, Dut, Sft2d2, Lamp2, Dennd1b, Sort1, Gla, Pdp1, Tpcn2, Cldn11, Elmo2, Anxa1, Auh, Psmb5, F7, Cox5b,
Serpinb9b, Pdcd1lg2, Lrpap1, Gm8113, Nfe2l1, Furin, Evi5, Metrnl, Bcap31, S100a4, Ybx3, Baiap2, Mgl2, Ssr3, Chp1, Jun, Arhgap12, Smap2, Ahnak2, Atic, Serinc1, Pkp2, Cavin1, Etfb, Arih1,
Hebp2, Irf4, Ech1, Tfrc, Prkcb, Ap2m1, Sh3kbp1, Nars1, Dhrs9, Rhbdd1, Cdk2ap2, Tspan14, Arl4c, Aldh1b1, Scn3a, Cd200r1, Gm10053, Sdhd, Hsph1, Ccl6

Down-regulated or lower (498):
Creb5, 9930111J21Rik2, Washc4, Abca1, Abca9, Abcb1b, Abhd12, Abi1, Abr, Acp2, Actb, Actr2, Actr3, Adam17, Adgre1, Adipor1, Aftph, Ahsa1, Akr1a1, Alcam, Aldh2, Ankfy1, Anxa5, Aplp2, Apobec1,
Apobr, Apoe, Arap1, Arhgap18, Arhgap19, Arhgap30, Arhgap45, Arhgdib, Arl6ip1, Arpc1b, Arpc2, Arpc3, Arpc4, Arrb1, Arrb2, Arrdc3, Asah1, Asph, Atp13a2, Atp2b1, Atp6v1a, Atp8a1, Atp8b4, Axl, Azin1,
B2m, B4galt6, Samtor, BC005537, Bst2, C1qa, C1qb, C1qc, C3ar1, C5ar1, Cab39, Cacul1, Calcrl, Calm2, Camk1, Canx, Cap1, Caprin1, Capza2, Ccdc107, Ccdc50, Ccnd1, Cd14, Cd180, Cd28,
Cd5l, Cd68, Cd83, Cd93, Cdc42, Cdk14, Cerk, Cfl1, Chd3, Chd9, Clec12a, Clec2d, Clec4d, Clic1, Clip1, Clk1, Clta, Cltc, Cndp2, Coro1a, Coro1c, Cpd, Csf1r, Ctsa, Ctsb,
Ctsd, Cxcl16, Cxcr4, Cybb, Cyfip1, Cyp4v3, Cyp51, Cyth4, Nopchap1, Dab2, Ddi2, Ddx17, Ddx3x, Ddx5, Dennd4c, Dgkd, Dhrs3, Dmxl1, Dock10, Dpep2, Dpysl2, Dync1h1, Dynlt1b, Edem1, Eef1a1,
Eef2, Efhd2, Ehd4, Eid1, Eif4a2, Eif4b, Eif4g2, Entpd1, Erbin, Evi2a, Fabp5, Fads1, Fam168b, Fat3, Fcer1g, Fcgr1, Fdps, Fgd3, Fgd4, Fkbp15, Flna, Fnbp1l, Fnip1, Fnip2, Folr2,
Fth1, Ftl1, Fyb1, Gapvd1, Gas2l3, Gas6, Gas7, Gdi2, Glipr1, Glul, Gm10123, Gm10275, Gm15500, Gvin2, Gm9843, Gna12, Gna13, Gnai2, Gng2, Gpr137b, Gpr162, Grn, Gsn, Gyg1, H2-D1,
H2-K1, H3f3a, H3f3b, Hacd4, Hck, Hcls1, Herc1, Hexa, Hexb, H4c18, H2ac19, Hmgcr, Hnrnpf, Hnrnpk, Hnrnpu, Hpgds, Hprt1, Hpse, Hspa5, Hspa8, Ifi204, Ifi27l2a, Ifit2, Ifit3, Ifitm3,
Ifngr1, Igfbp4, Ik, Il10ra, Inpp5d, Inppl1, Insig1, Ints6l, Ip6k1, Ipo5, Iqgap1, Irf8, Itga4, Itga6, Itgam, Itgb1, Itgb5, Itm2b, Ivns1abp, Jmjd1c, Kcnj2, Klf6, Klhl24, Lair1, Lamp1,
Laptm4a, Laptm5, Lat2, Lcp1, Lgals3bp, Lgmn, Lmo2, Lpin2, Lpl, Lrp1, Lsp1, Ly9, Lyst, Macf1, Maf, Mamdc2, Man2b1, Map3k1, Mapkapk2, Marcks, Mbnl1, Mcl1, Mcoln3, Mdfic, Mef2a,
Mfsd1, Mndal, Morc3, Mpeg1, Mpp1, Ms4a6b, Ms4a6c, Ms4a7, Msmo1, Msr1, mt-Co3, Myh9, Myo1f, Myo5a, Myo9b, Nampt, Nap1l1, Ncapd2, Nceh1, Nckap1l, Ncoa3, Ncoa4, Ndrg1, Niban1, Nisch,
Noct, Notch2, Npm1, Nptn, Nrp1, Numa1, Osbpl8, Otulinl, Parp1, Parp14, Pcna, Pcp4l1, Pdk1, Pdxk, Pea15a, Pfn1, Pgap1, Phip, Pid1, Pik3ap1, Pik3cd, Pikfyve, Pira2, Pirb, Plau,
Pld4, Plekho2, Plxnb2, Pmp22, Pnpla7, Por, Ppia, Ppp1cc, Prdx1, Prkacb, Ptafr, Ptbp3, Ptk2b, Ptma, Ptms, Ptpn18, Ptpn6, Ptprc, Ptprj, Pygl, Qki, Rab11fip5, Rab7b, Rabep1, Rack1,
Ranbp2, Rap1b, Rap2a, Rap2b, Rasa1, Rasa4, Rasgef1b, Rassf2, Rassf4, Rbm3, Rbm39, Rcbtb2, Retreg1, Rgs10, Rgs2, Rin2, Rnasel, Rnf13, Rnf149, Rnf213, Rpl10-ps3, Rpl11, Rpl13, Rpl13a, Rpl17,
Rpl18a, Rpl21, Rpl23, Rpl23a, Rpl26, Rpl3, Rpl30, Rpl32, Rpl34, Rpl35a, Rpl37a, Rpl39, Rpl4, Rpl41, Rpl6, Rpl7, Rpl7a, Rpl9, Rplp0, Rplp1, Rps11, Rps12-ps3, Rps14, Rps15a, Rps18,
Rps19, Rps2, Rps20, Rps21, Rps23, Rps23-ps1, Rps24, Rps25, Rps27, Rps27a, Rps28, Rps29, Rps3, Rps3a1, Rps4x, Rps5, Rps6, Rps7, Rps9, Rpsa, Rragc, Rsrp1, Rtn4, Samd9l, Saraf,
Sash1, Sdc4, Sdcbp, Selenop, Sema4d, Serinc3, Serp1, Serpinb6a, Sesn1, Sf3b1, Sgpl1, Sh3bgrl, Sh3bp2, Siglec1, Sirpa, Slc11a1, Slc12a6, Slc15a4, Slc16a10, Slc23a2, Slc27a1, Slc37a2, Slc43a2, Slc6a6, Slc9a9,
Slfn2, Slfn5, Slfn8, Smg1, Smpdl3a, Snx5, Snx8, Son, Spp1, Sppl2a, Sptan1, Sptssa, Srsf5, St8sia4, Stab1, Stag2, Stap1, Stard9, Stat1, Stmn1, Stx7, Susd6, Swap70, Syngr1, Tapbp,
Tecpr1, Tgfbr1, Tgfbr2, Tln1, Tlr1, Tlr13, Tlr2, Tlr7, Tm6sf1, Tmbim6, Tmem106a, Tmem72, Tmpo, Tmsb4x, Tnfrsf11a, Tnfrsf1b, Tnks2, Tns3, Top2a, Tpd52, Tpi1, Tpm3, Tpm4, Trafd1, Trim30a,
Trpv2, Tuba1b, Tubb5, Tyrobp, Uap1l1, Uba7, Ubc, Ube2d3, Ugt1a7c, Unc93b1, Usp9x, Vav1, Vps39, Vsir, Vwa5a, Wdfy3, Wdfy4, Wdr26, Wnk1, Wwp1, Xylt2, Ywhah, Znfx1

Set: IL-4 BMDM 40 ng-ml GSE58283
Study: GSE58283
